GART
Homo sapiens, Harmonizome dataset LINCS L1000 CMAP CRISPR Knockout Consensus Signatures

phosphoribosylglycinamide formyltransferase, phosphoribosylglycinamide synthetase, phosphoribosylaminoimidazole synthetase. The protein encoded by this gene is a trifunctional polypeptide. It has phosphoribosylglycinamide formyltransferase, phosphoribosylglycinamide synthetase, phosphoribosylaminoimidazole synthetase activity which is required for de novo purine biosynthesis. This enzyme is highly conserved in vertebrates. Alternative splicing of this gene results in two transcript variants encoding different isoforms. [provided by RefSeq, Jul 2008] (NCBI Entrez Gene Database, 2618)

Link: https://ncbi.nlm.nih.gov/gene/2618
Set type: gene perturbation
Association: gene-gene associations by differential expression of gene A following perturbation of gene B
Measurement: gene expression by L1000 assay

Increased expression (250):
ZNF589, CHP1, FIS1, ACOT9, MSLN, HSPB8, CAV2, IRS2, ZBTB18, GBA1LP, FZD6, NOTCH2, ZNF185, ETS2, SLC38A1, TBC1D9, CD40, ARHGAP29, BEX3, ITGA6, CDK5R1, PDZD2, FILIP1L, BLTP2, CYP2C18,
SERPINB4, SGK1, HSPA4L, ANXA3, MAFB, GPX3, MXI1, PON2, THAP11, LRIG1, EIF1AY, MAP7, TNNC1, FXYD6, IGF2BP3, AZGP1, ALDOB, ANO1, PALLD, DSG3, RHOF, CCL19, KLK10, GSTP1, CAV1,
MGLL, GSTA1, PPL, IL18, SIK1, TNNT1, HECA, XPNPEP1, SERPINB3, PLA1A, CLDN1, ZEB1, DCHS1, CRP, ZNF750, ORC1, CSF2RB, ID1, NXN, RUNX3, SPRR2B, DPT, CPB2, AMOTL2, CXCL13,
AHNAK, RIOX2, SYNGR2, ARL4A, EMP1, IFT57, TTN, CRCT1, NPTX2, BCHE, CYP2E1, ACOT7, PAWR, MTMR4, SRSF1, RPS6KA2, CYP2C8, AQP9, SFTPD, SLC7A7, ALCAM, AADAC, CLU, EPHA2, BMAL2,
BASP1, TMPRSS11E, PELI1, MET, EHHADH, CDV3, SPTBN1, FOXF1, C6, SLC43A3, E2F2, TYMP, ESR1, APOC3, C1orf116, FGFR3, TM4SF4, RHCG, CD55, NAV2, CES1, STK10, NR2F2, CLIC5, KLK11,
SELL, ADGRG2, ZBTB16, SORD, UGT2B4, TGM3, C4BPA, GSN, COQ8A, WWTR1, CD1E, KCTD5, ADIRF, LUC7L3, IVL, RARRES2, PLD3, ANKS1A, CERS4, CFHR2, GNG12, TOM1L1, APCS, CLIP1, ADH1A,
IL36RN, CDA, ARG1, SPRR1A, UGCG, NFE2L1, GGH, MICALL1, PSAT1, DSG1, CALD1, STK24, UGT2B15, NACC2, TBC1D8, SCARB2, KANK2, HPSE, CHPT1, CYP4B1, PHLDA1, SFRP1, ELK3, CELF2, ODC1,
DSC2, CXCL9, BICD2, ADAM19, HPX, FYN, GDE1, CLDND1, HMGN5, CLGN, DOCK9, MAGEA1, PLEKHA5, CCND2, RGS1, NPL, PNMA1, SLC2A2, CDIPT, EEF1A2, NSDHL, SH3TC1, IL1R2, KIF5B, PON1,
PIN1, ABHD4, F9, NOD2, FKBP5, TGM2, EIF6, AP1S2, TGM1, LTBP4, SLC39A6, KIF14, OIP5, TAGLN2, ABCA12, OSR2, H1-0, CYP2C9, TMEM100, RRAD, SASH1, ANGPTL3, WLS, HLA-DPA1, WNK1,
AFM, TPGS2, PEA15, RB1, CORO1B, SLC19A2, MAGEA3, KLF4, ALDH2, DNAJB6, TMEM131L, CTSE, CCL21, SYNM, CAPN1, TSC22D1, ITPRID2, CCNA2, IL36G, ENDOU, USP6NL, TCF12, HPGD, ITIH3, PFKM

Decreased expression (250):
PCNA, KRT19, HS2ST1, CRABP1, DLK1, IGFBP5, CA12, LTF, S100A8, ASS1, POSTN, PLAAT4, CX3CR1, CAMK2N1, IFITM1, NID2, MMP7, DIPK1A, ADM, FCGBP, THBS2, PLIN2, KCNJ15, IKZF1, PITX3,
AMIGO2, KRT23, TUBB2A, DSP, CFI, EFHD1, LPAR1, CHMP4A, PLCB1, NDRG1, HLA-B, CHI3L2, UCHL1, PNMA2, KRT7, LTBP1, MEN1, HLA-F, VLDLR, HLA-C, PDGFD, SH3YL1, ACTA2, CXCL14, PIP,
LYZ, ISYNA1, CASP10, SMAGP, CD248, EPCAM, H1-2, IFI44L, OLFM4, GPX2, SCG5, COL6A3, SDC1, AK4, PCP4, CEL, SULF1, GSTT1, INHBA, VCAM1, SRPX2, RGS4, RCAN1, MGP, ALOX5AP,
RCAN2, SLC6A8, CHGB, RASGRP1, ZNF415, LIMCH1, SLC5A6, SERPINH1, SNAP25, RHOB, KCNJ2, COCH, C3, PADI2, AUTS2, TYMS, EREG, DNAJC12, PENK, LAMP5, PRKACB, TMEM230, ASRGL1, DNTT, HCP5,
NVL, MARCKSL1, NCAM1, KLF2, DKK1, CASP1, VEGFA, NEDD9, LSP1, GMDS, SIRT3, NKX3-1, HILPDA, TRIB2, PDZK1IP1, RARRES1, BBOX1, FKBP9, GCH1, SELENBP1, MCM6, TCF7, MT1X, RGS16, GNLY,
CSTA, ARSL, H2AC6, CDH3, S100A9, CFB, LBH, NBAS, PCOLCE, IL2RG, TXNDC9, RTP4, LMO2, CP, EVI2A, ENO2, PLOD2, MT1F, PEG3, CLEC5A, PTPRA, DOK5, COL1A2, LUM, PRR7,
JUND, COMP, EYA2, SLC4A4, VTCN1, TNFAIP3, SELENOP, NELL2, GDPD5, SLC39A8, SLIT1, HDAC9, GPX7, MFGE8, LCN2, AGT, FRZB, EPB41L1, COLEC12, CYBA, CCL20, SPARC, MACROH2A2, KLRK1, SURF1,
APOBEC3G, MMD, CHST2, BSG, HSPA2, MXRA8, CDH6, GABRP, VSNL1, COG7, FGF1, NUSAP1, SCRG1, KRT15, SNHG32, SCGB2A2, INA, RSAD2, ANGPTL4, CD74, PRAME, GALNT6, NPY, COX7A1, TSPAN1,
TLE4, PCLAF, MAN1C1, DDIT3, CPED1, ACSM3, RAB15, NQO1, DHDDS, TGFBR3, RRBP1, TFF1, A2M, PRUNE2, PRDX2, POLR2D, IL7R, GOLGA8H, GALNT1, FKBP1B, ACOX2, ACAA2, TOX3, AFP, PHYH,
LGALS3BP, ZIC1, TOX, FKBP10, CLIC1, H2AC25, DDAH1, LY6E, RGS10, LCK, PKM, CDH2, RHOBTB1, MEG3, CEACAM5, LGR5, USP18, ZNF432, PBLD, MGAT4A, TNFAIP6, SLC16A3, CCDC85B, CEMIP, SUGCT
